Organism: Homo sapiens
Source: Enrichr library LINCS L1000 Chem Pert
Set type: genes differentially expressed after treatment with a drug or compound
Resource: https://clue.io/

Up-regulated or higher (118):
- AAGAB (alpha and gamma adaptin binding protein)
- ABCF2 (ATP binding cassette subfamily F member 2)
- ABLIM1 (actin binding LIM protein 1)
- ACO2 (aconitase 2)
- ACTL7A (actin like 7A)
- ADH5 (alcohol dehydrogenase 5 (class III), chi polypeptide)
- AGO2 (argonaute RISC catalytic component 2)
- AKAP13 (A-kinase anchoring protein 13)
- AKAP8L (A-kinase anchoring protein 8 like)
- AMACR (alpha-methylacyl-CoA racemase)
- ANK2 (ankyrin 2)
- ANKLE2 (ankyrin repeat and LEM domain containing 2)
- ANXA2P2 (annexin A2 pseudogene 2)
- APOE (apolipoprotein E)
- AQP8 (aquaporin 8)
- ARAP2 (ArfGAP with RhoGAP domain, ankyrin repeat and PH domain 2)
- ART1 (ADP-ribosyltransferase 1)
- ATF1 (activating transcription factor 1)
- ATG10 (autophagy related 10)
- ATG9A (autophagy related 9A)
- ATP6V1E1 (ATPase H+ transporting V1 subunit E1)
- AURKA (aurora kinase A)
- BAX (BCL2 associated X, apoptosis regulator)
- BCKDK (branched chain keto acid dehydrogenase kinase)
- BCL10 (BCL10 immune signaling adaptor)
- BHLHE40 (basic helix-loop-helix family member e40)
- CALM1 (calmodulin 1)
- CAPN10 (calpain 10)
- CASKIN2 (CASK interacting protein 2)
- CCNA2 (cyclin A2)
- CCNB1 (cyclin B1)
- CDHR1 (cadherin related family member 1)
- CFH (complement factor H)
- CGGBP1 (CGG triplet repeat binding protein 1)
- CGREF1 (cell growth regulator with EF-hand domain 1)
- CHD3 (chromodomain helicase DNA binding protein 3)
- CHMP1B (charged multivesicular body protein 1B)
- CHRD (chordin)
- CLDN7 (claudin 7)
- CLEC16A (C-type lectin domain containing 16A)
- CLEC4A (C-type lectin domain family 4 member A)
- CLOCK (clock circadian regulator)
- COPS8 (COP9 signalosome subunit 8)
- CREM (cAMP responsive element modulator)
- CRHR2 (corticotropin releasing hormone receptor 2)
- CTNNAL1 (catenin alpha like 1)
- DDB1 (damage specific DNA binding protein 1)
- DDX31 (DEAD-box helicase 31)
- DENR (density regulated re-initiation and release factor)
- DICER1 (dicer 1, ribonuclease III)
- DPYSL3 (dihydropyrimidinase like 3)
- DSP (desmoplakin)
- DYNC1LI1 (dynein cytoplasmic 1 light intermediate chain 1)
- EDA (ectodysplasin A)
- EGFR (epidermal growth factor receptor)
- EHD1 (EH domain containing 1)
- EHD3 (EH domain containing 3)
- EIF3M (eukaryotic translation initiation factor 3 subunit M)
- ELK4 (ETS transcription factor ELK4)
- EOLA1 (endothelium and lymphocyte associated ASCH domain 1)
- ERG28 (ergosterol biosynthesis 28 homolog)
- ERLIN1 (ER lipid raft associated 1)
- ESM1 (endothelial cell specific molecule 1)
- ETV2 (ETS variant transcription factor 2)
- EXOSC4 (exosome component 4)
- FBXO9 (F-box protein 9)
- FGF23 (fibroblast growth factor 23)
- FUBP1 (far upstream element binding protein 1)
- GPATCH3 (G-patch domain containing 3)
- GPC4 (glypican 4)
- GRIN1 (glutamate ionotropic receptor NMDA type subunit 1)
- GRK6 (G protein-coupled receptor kinase 6)
- GTF2H3 (general transcription factor IIH subunit 3)
- HK1 (hexokinase 1)
- HNRNPH3 (heterogeneous nuclear ribonucleoprotein H3)
- HS2ST1 (heparan sulfate 2-O-sulfotransferase 1)
- HSP90B1 (heat shock protein 90 beta family member 1)
- HSPH1 (heat shock protein family H (Hsp110) member 1)
- HUNK (hormonally up-regulated Neu-associated kinase)
- IFT122 (intraflagellar transport 122)
- IGHM (immunoglobulin heavy constant mu)
- INF2 (inverted formin 2)
- ING1 (inhibitor of growth family member 1)
- IPO9 (importin 9)
- ITGA4 (integrin subunit alpha 4)
- ITGB3 (integrin subunit beta 3)
- ITGB5 (integrin subunit beta 5)
- KANSL2 (KAT8 regulatory NSL complex subunit 2)
- KIAA0319 (KIAA0319)
- LINC03124 (long independently transcribed non-coding RNA 3124)
- MAN2B1 (mannosidase alpha class 2B member 1)
- MELK (maternal embryonic leucine zipper kinase)
- MPZL1 (myelin protein zero like 1)
- MTHFD2 (methylenetetrahydrofolate dehydrogenase (NADP+ dependent) 2, methenyltetrahydrofolate cyclohydrolase)
- MYC (MYC proto-oncogene, bHLH transcription factor)
- MYO10 (myosin X)
- NPBWR2 (neuropeptides B and W receptor 2)
- NR2F6 (nuclear receptor subfamily 2 group F member 6)
- NTRK2 (neurotrophic receptor tyrosine kinase 2)
- PHGDH (phosphoglycerate dehydrogenase)
- PKP3 (plakophilin 3)
- PNLIPRP2 (pancreatic lipase related protein 2 (gene/pseudogene))
- PROM1 (prominin 1)
- PRPF18 (pre-mRNA processing factor 18)
- PSMF1 (proteasome inhibitor subunit 1)
- PTK2B (protein tyrosine kinase 2 beta)
- PTPRJ (protein tyrosine phosphatase receptor type J)
- RARB (retinoic acid receptor beta)
- RELB (RELB proto-oncogene, NF-kB subunit)
- RITA1 (RBPJ interacting and tubulin associated 1)
- SMC1A (structural maintenance of chromosomes 1A)
- SPACA9 (sperm acrosome associated 9)
- ST3GAL6 (ST3 beta-galactoside alpha-2,3-sialyltransferase 6)
- TAFAZZIN (tafazzin, phospholipid-lysophospholipid transacylase)
- TAX1BP1 (Tax1 binding protein 1)
- TCFL5 (transcription factor like 5)
- THY1 (Thy-1 cell surface antigen)
- TJAP1 (tight junction associated protein 1)

Down-regulated or lower (130):
CEP290 CDC27 TMEM242 ZNF443 BCAT1 BECN1 COASY SPEN ARF1 C11orf71 EPO DCAF8 ZNF93 HSF1 ZNHIT1 CDK7 PRCP SMARCC1 COBLL1 CPE HAUS5 NIPSNAP1 COL8A2 NOTCH1 CPEB1
FBN1 GABBR1 DPP6 BAZ1B BNIP3L DKC1 PRR16 EIF4EBP1 CYP3A43 TRMT13 DNTTIP2 POLR1HASP BPESC1 ZRSR2 ADK ZNHIT2 PYGL SESN1 ASPH AAK1 NOP14-AS1 YWHAE ZP2 NIPSNAP2 AIP
SMNDC1 CTTN ZZEF1 ZSCAN16 NAXD ARL6IP4 BAIAP2 AMOT CADM1 FOXO1 LMF2 DFFB BLTP2 FKBP4 PTPRK ANAPC5 FLI1 RPL39L IFNA2 ZNHIT6 CAMK2A URI1 SPIDR SINHCAF EFHC1
ADO APOC2 TALDO1 IDH2 ZNF839 EXTL3 MICALL1 ASB4 FUBP3 PPP2R3C PSMG1 GH1 ABCG1 B9D1 ANK3 CLIC3 RIPOR1 MBD2 EIF4B DICER1 ZYX EFCAB11 NRAS FOLR1 HS3ST1
TIMM9 FGFR3 BAHD1 MRPS2 TANC2 CSNK2A1 MRPL19 GFRA2 CCN2 CNTRL ABHD2 AGFG2 TNIP1 IKBKE ARHGAP28 GRAMD4 QTGAL ZPBP GNB5 ZNF783 EPAS1 GRM2 ZSCAN12 HSP90AB1 EMP1
CRHR2 SLITRK2 GAD1 NAV2 CBFA2T2

Gene list: CPC006 THP1 6H-BRD-K92301463-10.0
